Gene list: Genes Down-Regulated In Friedreich Ataxia iPSCs Expression Vs BG02 Cell Line GSE22651
Species: Mus musculus
Database: Enrichr library HDSigDB Mouse 2021
Study: GSE22651
Set type: gene signatures collected for Huntington's disease research
Resource: https://www.hdinhd.org/

Genes (1469):
Aamdc, Aass, Abcc5, Abcg1, Abhd11, Abhd17b, Abhd8, Abi2, Abraxas1, Acaa2, Acacb, Acad8, Acadvl, Acat1, Acbd7, Acot4, Acp1, Acsl1, Acsm3, Acta1, Actc1, Actl6b, Actn3, Actr3b, Actr8,
Actrt3, Adad2, Adam10, Adam17, Adcy1, Adh5, Adi1, Adk, Adra2a, Aebp2, Aff1, Afmid, Agmat, Agpat5, Ahr, Aire, Ak2, Ak5, Ak6, Akap7, Akirin1, Akr1d1, Aldh1b1, Aldh4a1, Aldh6a1,
Alg13, Alpl, Alyreffm7, Amd1, Ammecr1l, Amz2, Anapc1, Anapc16, Anapc7, Angptl2, Ank3, Ankfy1, Ankle1, Ankrd24, Ankrd33, Ankrd34b, Ano1, Ano7, Anp32a, Ap1ar, Ap3m2, Apom, Apoo, Aqp11, Arf4,
Arfgef3, Arglu1, Arhgap22, Arhgap45, Arid2, Arl14ep, Arl16, Arl2, Arl4a, Arl5a, Arl5b, Arl6ip6, Armc10, Armc8, Armcx6, Arpp19, Arrdc3, Arsb, Arsk, Art3, Art5, Asah1, Asb3, Ascc3, Ass1,
Aste1, Astn2, Ate1, Atf1, Atf4, Atf5, Atg5, Atp1a2, Atp1b3, Atp2c1, Atp5pb, Atp6v0a4, Atp6v0b, Atp6v0e2, Atp6v1c1, Atp6v1h, Atpaf1, Atraid, Atxn10, Auh, Auts2, B2m, B3gnt2, B9d1, Bag4,
Bcan, Bccip, Bckdha, Bckdhb, Bcl10, Bcl11a, Bcor, Begain, Bex1, Bex3, Bex6, Bicd1, Bid, Bik, Blmh, Bloc1s5, Blvrb, Bmerb1, Bmi1, Bmp2k, Bmp4, Bmp6, Bmp7, Bnip3l, Borcs5,
Borcs7, Bptf, Bst2, Btbd1, Btbd17, Btbd7, Btbd9, Btn2a2, Btnl2, Bub1b, Bub3, Bzw1, Cabp7, Cacul1, Cacybp, Cadps2, Calb2, Calca, Calml4, Camkv, Cand2, Capn1, Cars2, Casd1, Casp6,
Cat, Cbl, Cbr1, Cbx1, Ccdc102a, Ccdc91, Ccn2, Ccnb1, Ccnc, Ccndbp1, Ccnt2, Ccr6, Ccs, Cct3, Cct6a, Ccz1, Cd200, Cd247, Cd2ap, Cd55, Cd68, Cd83, Cdan1, Cdc16, Cdc42se2,
Cdca7, Cdk10, Cdk2, Cdkal1, Cdo1, Celf1, Celsr3, Cemip2, Cend1, Cenph, Cenpu, Cep152, Cep43, Cep57, Cept1, Cfap300, Cfap69, Cfap91, Cfdp1, Chac2, Chchd2, Chchd2l2, Chchd7, Chd6, Chga,
Chml, Chp2, Chpt1, Chst13, Ciart, Cideb, Cirsr, Cisd2, Cited2, Ckap2, Cks2, Clasrp, Cldn10, Cldn14, Cldn3, Clic4, Clip3, Clk1, Clock, Clybl, Cmtm7, Cnbp, Cnmd, Cnot11, Cnot7,
Cnot8, Cnot9, Cntn1, Coa5, Cobl, Coch, Cog5, Cog8, Col13a1, Col16a1, Col9a1, Commd5, Coprs, Cops8, Coq8a, Cox20, Cplane1, Cpm, Cpne1, Cps1, Cpsf1, Cpsf6, Cpt1c, Crabp2, Crcp,
Creb1, Crem, Crim1, Cripto, Crk, Crlf3, Crtap, Csde1, Csf2ra, Csnk1a1, Csnk1e, Ctbp2, Ctdspl2, Cthrc1, Ctnna2, Ctnnb1, Ctns, Ctps2, Ctrl, Ctsc, Ctsf, Ctsl, Cul3, Cul4a, Cuta,
Cuzd1, Cxcl12, Cxcl16, Cxcl5, Cyb5a, Cyp27b1, Cyrib, Cytl1, Dact3, Dapp1, Dazl, Dbndd1, Dbp, Dbr1, Dcaf13, Dchs1, Dclk1, Dcun1d4, Ddx20, Ddx25, Ddx28, Ddx39b, Ddx47, Ddx50, Ddx6,
Deaf1, Dedd2, Degs1l, Depdc1b, Derl2, Dexi, Dhdh, Dhfr, Dhrs3, Dhrs4, Dhx37, Dhx40, Diablo, Dicer1, Dido1, Disp1, Dixdc1, Dkk3, Dlg3, Dlk2, Dmac2l, Dmap1, Dmkn, Dmtf1, Dmxl1,
Dnaja4, Dnajb12, Dnajb14, Dnajb6, Dnajc10, Dnajc17, Dnajc18, Dnajc2, Dnajc28, Dnmt3b, Doc2a, Dock11, Dop1b, Dph6, Dpp7, Dpy19l3, Draxin, Drc7, Dtd2, Dut, Dynlrb1, Dyrk1a, Eapp, Echdc2, Echdc3,
Eci1, Eci3, Ednra, Ednrb, Eef1a2, Eef1g, Efl1, Egfl6, Egln3, Eid2, Eif1ax, Eif3a, Eif3c, Eif4g2, Elavl3, Elovl4, Elp5, Emd, Enkd1, Enpp1, Epb41, Epb41l4b, Epcam, Epgn, Ephx3,
Erbb2, Ercc1, Erf, Ergic1, Ermap, Esd, Etnk1, Evi5, Evi5l, Ewsr1, Exoc2, Exosc10, Exosc3, F11r, Faf1, Fahd1, Fahd2a, Fam111a, Fam174a, Fam216a, Fam219b, Fam3b, Fam53c, Fanci, Fastk,
Fbh1, Fbxl20, Fbxo11, Fbxo21, Fbxo28, Fbxo7, Fbxw5, Fcgbpl1, Fech, Fez1, Fgf12, Fgf2, Fgfr1op2, Fgfr2, Fhl2, Filip1, Firre, Fkbp1a, Fkbp1b, Fkbp3, Fkbp4, Fktn, Flt3, Fn3krp, Fndc5,
Fnta, Frat1, Frat2, Fsd1, Fubp1, Fyn, Fzd7, Fzd9, G3bp1, G3bp2, Gabbr1, Gabpb2, Gabre, Gal3st3, Galk2, Gart, Gas1, Gatd1, Gck, Gclc, Gcn1, Gcsh, Gdpd2, Gfm1, Ggct,
Ggt1, Gid4, Ginm1, Gins4, Gkap1, Glt8d1, Glud1, Gnai3, Gnas, Gne, Gng10, Gng7, Gnpnat1, Gnptab, Golm1, Golt1b, Gon4l, Gopc, Gorab, Gpalpp1, Gpatch4, Gpbp1, Gpbp1l1, Gpc2, Gpc3,
Gpr162, Gpr19, Grhl3, Gria3, Grm3, Grpr, Gsdme, Gspt2, Gstcd, Gstm2, Gstm5, Gstm7, Gtf2h2, Gtf2i, Gtf3c6, Gtpbp6, Gtpbp8, Gykl1, H2ac22, H2ac4, H2bc12, H2bc14, H2bc15, H2bc21, H2bc6,
H4c6, Hacd4, Hace1, Hapln3, Hat1, Haus2, Haus8, Hcfc1r1, Hdac1, Hdac4, Hdgfl3, Hdhd2, Hebp1, Herpud2, Hes3, Hesx1, Hhex, Hikeshi, Hk2, Hltf, Hmbs, Hmg20b, Hmgn2, Hmgn3, Hmgxb3,
Hnrnpa0, Hnrnpa1, Hnrnpc, Hnrnpdl, Hnrnph1, Hnrnph2, Hnrnpk, Hoxa5, Hoxd13, Hp1bp3, Hpdl, Hpf1, Hpse, Hs6st2, Hspa4, Hspd1, Htr1d, Htr2a, Hus1b, Hydin, Iah1, Ica1, Ica1l, Ice2, Id1,
Id3, Id4, Ifi35, Ifih1, Ift122, Ift27, Ift52, Igfbp3, Igsf1, Igsf3, Il10, Il18, Ilf3, Impa1, Ing2, Ing3, Ing4, Ing5, Inip, Inpp5f, Insyn1, Ints14, Ip6k1, Iqcb1, Irs2,
Isca1, Isg20, Isy1, Jade1, Jam2, Jdp2, Jmjd1c, Jpt1, Jsrp1, Kansl1, Kat2a, Katnal2, Katnbl1, Kbtbd6, Kbtbd7, Kcmf1, Kcng3, Kcnh6, Kcnip1, Kcnj14, Kcnk10, Kcnk12, Kcnn2, Kcnq2, Keap1,
Kif1b, Kiss1r, Kiz, Klf15, Klf9, Klhdc2, Klhdc3, Klhl13, Kmt5b, Knstrn, Kpna2, Krt9, Krtdap, Ky, Kyat3, L1td1, Lactb2, Lamp2, Lancl2, Larp1b, Layn, Ldhb, Lemd3, Leng1, Lfng,
Lgals8, Lgr4, Lhb, Lhpp, Lhx4, Lin52, Lin7c, Lman1, Lmtk3, Loxl3, Lpcat1, Lrat, Lrch4, Lrp11, Lrp8, Lrr1, Lrrc14, Lrrc57, Lrrc61, Lrrc8d, Lsm12, Lsm6, Lta4h, Ltn1, Luc7l3,
Lypla1, Lyrm7, Mad2l1bp, Maea, Maff, Maged2, Mageh1, Magohb, Mal2, Manbal, Maoa, Map2k6, Mapk1, Mapk3, Marveld3, Mat2a, Mat2b, Matk, Matn2, Matr3, Max, Mbip, Mboat2, Mccc2, Mcl1,
Mcm7, Mcm8, Mcmdc2, Mcrip2, Mcts1, Mdga1, Mdk, Mdm4, Med1, Med16, Med21, Med22, Med27, Megf10, Mest, Mettl23, Mfap3, Mff, Mfge8, Mfn1, Mgmt, Miat, Miga1, Mims1, Mir17hg,
Mis18a, Mitf, Mkks, Mlf1, Mlkl, Mllt10, Mlph, Mns1, Mob1a, Mocs1, Morf4l1, Moxd1, Mpdu1, Mphosph6, Mpl, Mpped2, Mpst, Mpv17l, Mreg, Mrfap1, Mrm2, Mrm3, Mrpl16, Mrpl30, Mrpl38,
Mrpl42, Mrpl44, Mrpl55, Mrps16, Mrps18c, Mrps34, Mrps7, Msantd2, Msi2, Msto1, Mta3, Mtf2, Mthfs, Mtln, Mtmr10, Mtmr7, Mto1, Mtrf1, Mturn, Mtx2, Muc1, Muc21, Mx2, Mxra8, Mybpc2,
Mycn, Mylk, Myo10, Myo1e, Myoz1, Myrfl, N4bp2, Naa25, Naa50, Naaa, Nacad, Nadk2, Nae1, Nampt, Nans, Naprt, Nasp, Ncaph, Ncbp2, Nccrp1, Ndrg2, Ndufa10, Ndufb10, Ndufc2, Ndufv3,
Necab1, Nedd8, Nefh, Neo1, Net1, Nfe2l3, Nfx1, Ngdn, Ngrn, Nipa2, Nipbl, Nkap, Nlgn3, Nmd3, Nme2, Nmnat2, Nmt1, Nol10, Nop58, Npas1, Npsr1, Nptx2, Npy5r, Nr2c1, Nrcam,
Nsmf, Nt5dc1, Nucb2, Nudcd2, Nudt10, Nudt16, Nudt9, Nup107, Nup210, Nup35, Nup50, Nup54, Nup62, Nusap1, Nxph2, Nxt2, Obi1, Odc1, Ogfod3, Olfm1, Olfm2, Oma1, Opcml, Orc5, Ormdl1,
Osbpl1a, Osbpl9, Osgepl1, Osgin2, Otub1, Otx2, Oxct1, P2rx2, P4htm, Pabpc1, Pacsin2, Pah, Paics, Paip1, Pak1ip1, Pank1, Paox, Papln, Pard6a, Pard6b, Parg, Parn, Parpbp, Pars2, Pate1,
Paxbp1, Pbk, Pbp2, Pbx2, Pcbp4, Pcdh8, Pcdha3, Pcdhb3, Pcgf6, Pclaf, Pcna, Pcolce2, Pcyox1l, Pdcd10, Pdcd4, Pdcd7, Pde6d, Pde7a, Pdss2, Peli2, Per3, Perp, Pfdn5, Pfkm, Pgam1,
Pgam5, Pgap2, Phf21a, Phf23, Phf3, Phf5a, Phf6, Phospho2, Phpt1, Phyh, Pias2, Pigm, Pigu, Pigw, Pim1, Pim2, Pip4k2b, Pkp4, Pla2g2d, Plaa, Plb1, Plch1, Plcl2, Pld5, Plekha2,
Plekha5, Plekhf2, Plekhn1, Plin2, Plp1, Plpp2, Plpp3, Plppr5, Pmaip1, Pmel, Pnck, Pnma3, Pnpt1, Pnrc2, Poc1a, Poglut1, Pole3, Polg2, Polr2j, Polr2m, Polr3g, Polr3h, Pon3, Pou5f1, Ppat,
Ppia, Ppm1b, Ppm1h, Ppm1n, Ppp1r12a, Ppp1r15b, Ppp1r16a, Ppp2r2b, Ppp2r3a, Pqbp1, Prdm14, Prdm4, Prdx2, Prdx3, Prex2, Prim2, Prkab1, Prkar1a, Prkcb, Prkcz, Prkdc, Prmt1, Proca1, Prom2, Prpf38a,
Prpf4b, Prps1l1, Prpsap2, Prr15l, Prr36, Prrt2, Prrt3, Psap, Psen1, Psma1, Psma4, Psmb8, Psmb9, Psmc3ip, Psmc4, Psmc5, Psmd10, Psmd13, Psme1, Psmg3, Pspc1, Psph, Psrc1, Ptbp2, Ptch1,
Ptp4a2, Ptprf, Ptrh2, Ptrhd1, Pwwp2a, Qser1, Qsox2, Qtrt1, Qtrt2, R3hdm1, Rab21, Rab24, Rab28, Rab29, Rab40b, Rab5a, Rab8b, Rabgap1l, Rabgef1, Rabggtb, Rad21, Rad51, Rae1, Ralgps1, Ran,
Ranbp2, Rangrf, Rasd2, Rasgrp2, Rbbp4, Rbbp5, Rbbp7, Rbm12, Rbm14, Rbm15, Rbm25, Rbm26, Rbm3, Rbm4, Rbm48, Rbm4b, Rbmx, Rbmxl1, Rbpj, Rcc1, Rccd1, Rdh14, Reep3, Repin1, Resf1,
Rev1, Rfc2, Rfc4, Rfxank, Rfxap, Rgn, Rhbdl3, Ric3, Ric8b, Rif1, Rilpl1, Rims4, Rin1, Riok1, Riox1, Riox2, Ripk3, Rita1, Rln1, Rmi2, Rmp64, Rnd1, Rnf125, Rnf149, Rnf167,
Rnf213, Rnf34, Rnf38, Rnf8, Rnpc3, Rpa1, Rpe, Rpl13a, Rpl21, Rpl3, Rpl37a, Rpl39l, Rpl5, Rpl7, Rpl7a, Rpl7l1, Rpn2, Rprml, Rps15a, Rps19, Rps23, Rps26, Rps27, Rps27a, Rps6,
Rrm2, Rrn3, Rrp7a, Rsf1, Rsl1d1, Rsph4a, Rtca, Rtn4ip1, Rundc3b, Rusf1, Rwdd3, Rxrb, S100a6, S100pbp, Sar1a, Sash1, Scamp1, Scap, Sccpdh, Scg3, Scg5, Scml2, Scnn1g, Scrib, Scyl1,
Sdc1, Sdhaf3, Sdr39u1, Sec14l5, Seh1l, Selenop, Selenov, Sema3b, Sema6b, Senp2, Septin2, Septin3, Serp1, Serpinf1, Set, Sfr1, Sgcb, Sgtb, Sh2d1a, Sh3gl2, Sh3yl1, Shank2, Shcbp1, Shd, Shfl,
Shmt1, Sigirr, Sik3, Sipa1l1, Six5, Ska3, Skil, Skp2, Slain1, Slc12a8, Slc12a9, Slc15a3, Slc16a12, Slc16a14, Slc16a9, Slc25a26, Slc25a3, Slc25a43, Slc27a2, Slc2a3, Slc30a3, Slc30a5, Slc35d3, Slc38a1, Slc38a4,
Slc41a3, Slc44a2, Slc44a4, Slc4a5, Slc68a1, Slc6a9, Slc7a1, Slc7a6, Slf1, Sltm, Smad2, Smarca5, Smc6, Smg8, Smim20, Smim7, Smim8, Smn1, Smpdl3b, Snap23, Snapc1, Snapc5, Snapin, Snca, Sncb,
Snip1, Snora62, Snrpd2, Snrpn, Sntb1, Snurf, Snw1, Snx6, Socs5, Son, Sorbs1, Sord, Sp4, Spag16, Spata2l, Spcs3, Spg21, Spg7, Sphk2, Spns1, Sptlc1, Sptssb, Srek1ip1, Sri, Srp9,
Srrt, Srsf1, Srsf10, Srsf11, Srsf3, Sspn, Ssr3, St6gal1, St6galnac3, Stag2, Stard7, Stom, Strip2, Stxbp6, Sugp2, Sugt1, Sumo2, Sumo3, Suv39h1, Svopl, Syap1, Syn3, Syne4, Syt11, Syt13,
Tacstd2, Tada1, Taf1a, Taf4b, Taf6l, Taf9, Taf9b, Tafa4, Tap1, Tap2, Tarbp2, Tbce, Tcaf2, Tcaim, Tcea1, Tceal8, Tcerg1, Tcf7l2, Tcp1, Tctn1, Tdp2, Telo2, Terf1, Tesc, Tex30,
Tfam, Tfdp2, Tfg, Tgif1, Tgs1, Thap1, Thumpd2, Thumpd3, Tial1, Timcc, Timm22, Timm23, Timm8b, Timp2, Tm2d1, Tm2d3, Tmbim4, Tmed1, Tmed10, Tmeff1, Tmem114, Tmem134, Tmem145, Tmem150a, Tmem156,
Tmem158, Tmem216, Tmem267, Tmem35a, Tmem38b, Tmem41a, Tmem44, Tmem47, Tmem63b, Tmem64, Tmem67, Tmem80, Tmpo, Tmtc3, Tmub2, Tnfsf11, Tnfsf14, Tnnc2, Tnni3, Tnnt1, Tob2, Toe1, Togaram1, Tomm5, Top1mt,
Tox, Trappc13, Trappc2b, Trappc6b, Trim23, Trim24, Trim43c, Trir, Trmt112, Trmt2b, Trmt5, Trnp1, Trnt1, Trpm3, Trub1, Trub2, Tsacc, Tsc1, Tsc22d1, Tsen15, Tsnax, Tspan2, Tspan3, Tspan31, Tspan33,
Tspan4, Tspan7, Tspyl5, Tstd2, Ttc16, Ttc27, Ttc32, Ttc38, Ttn, Ttyh1, Tubb4a, Tubd1, Tubg1, Tubg2, Tusc1, Twf1, Txlng, Txnip, Txnl1, Txnrd2, Tyw2, U2af1, Uba2, Uba3, Uba5,
Ubac2, Ube2c, Ube2d3, Ube2g1, Ube2j2, Ube2k, Ube2l6, Ube2t, Ube2z, Ube4b, Ubfd1, Ubiad1, Ubr5, Ubxn8, Ucma, Ugp2, Ung, Unk, Upf2, Uros, Usp1, Usp10, Usp18, Usp26, Usp28,
Usp32, Usp44, Usp46, Usp9x, Usp9y, Uspl1, Utp14a, Utp23, Vamp4, Vasn, Vat1l, Vcpkmt, Vkorc1, Vps13a, Vps35, Vps41, Vti1b, Wars2, Washc4, Wdfy1, Wdr11, Wdr19, Wdr20, Wdr3, Wdr33,
Wdr41, Wdr45, Wdr48, Wdr89, Wfikkn1, Wipf3, Wtap, Xpo4, Xpot, Xrcc5, Yaf2, Ybx1, Ybx2, Yif1a, Ythdc1, Ywhae, Ywhag, Ywhaz, Yy1, Zbtb2, Zbtb3, Zbtb44, Zc3h14, Zc3h8, Zdhhc13,
Zdhhc23, Zfand6, Zfp36l2, Zfp42, Zfr2, Zfta, Zic5, Zmym2, Zmym5, Znhit3, Znrf2, Zp3, Zranb2, Zscan10, Zscan26, Zswim1, Zswim9, Zwilch, Zwint
